Organism: Homo sapiens
Source: Enrichr library LINCS L1000 Chem Pert
Set type: genes differentially expressed after treatment with a drug or compound
Resource: https://clue.io/

Up-regulated or higher (38):
AMDHD2, APOE, BCAR3, BRCA2, C11orf71, C5, CCHCR1, CHRDL1, CNOT3, CNOT8, COCH, COQ8A, COX7A2, CRB1, CYP4B1, DMAC2, ECE2, EHD3, EOLA1, ERG, FAM120A, GNB5, IFI44L, ITGA4, KDM3A,
MLLT11, MOG, NPHP4, P2RY13, PATJ, PRCP, PRKAR1A, RAB11B, RASGRP2, SLC1A4, TAPBPL, ULK2, VIPAS39

Down-regulated or lower (63):
- AKR1C1 (aldo-keto reductase family 1 member C1)
- AKT2 (AKT serine/threonine kinase 2)
- ALG12 (ALG12 alpha-1,6-mannosyltransferase)
- AP3S2 (adaptor related protein complex 3 subunit sigma 2)
- APMAP (adipocyte plasma membrane associated protein)
- AQP1 (aquaporin 1 (Colton blood group))
- ARFRP1 (ARF related protein 1)
- ARHGEF3 (Rho guanine nucleotide exchange factor 3)
- ASCL1 (achaete-scute family bHLH transcription factor 1)
- ASIC2 (acid sensing ion channel subunit 2)
- ATF5 (activating transcription factor 5)
- ATP5F1D (ATP synthase F1 subunit delta)
- AURKA (aurora kinase A)
- B4GALT1 (beta-1,4-galactosyltransferase 1)
- BBLN (bublin coiled coil protein)
- BTF3P11 (basic transcription factor 3 pseudogene 11)
- CALCRL (calcitonin receptor like receptor)
- CALM1 (calmodulin 1)
- CD82 (CD82 molecule)
- CDC14B (cell division cycle 14B)
- CDK17 (cyclin dependent kinase 17)
- CIRBP (cold inducible RNA binding protein)
- CLDN7 (claudin 7)
- CTTN (cortactin)
- CYP3A43 (cytochrome P450 family 3 subfamily A member 43)
- DAXX (death domain associated protein)
- DCAF11 (DDB1 and CUL4 associated factor 11)
- DKK3 (dickkopf Wnt signaling pathway inhibitor 3)
- DLG3 (discs large MAGUK scaffold protein 3)
- EHD1 (EH domain containing 1)
- ENPP1 (ectonucleotide pyrophosphatase/phosphodiesterase 1)
- FAM215A (family with sequence similarity 215 member A)
- FPGS (folylpolyglutamate synthase)
- GABRR2 (gamma-aminobutyric acid type A receptor subunit rho2)
- GNAT1 (G protein subunit alpha transducin 1)
- GPD2 (glycerol-3-phosphate dehydrogenase 2)
- GRM1 (glutamate metabotropic receptor 1)
- HBS1L (HBS1 like translational GTPase)
- HLA-DRA (major histocompatibility complex, class II, DR alpha)
- HSD17B12 (hydroxysteroid 17-beta dehydrogenase 12)
- IL15 (interleukin 15)
- KDELR2 (KDEL endoplasmic reticulum protein retention receptor 2)
- LAMB4 (laminin subunit beta 4)
- LARP7 (La ribonucleoprotein 7, transcriptional regulator)
- LDB3 (LIM domain binding 3)
- LHCGR (luteinizing hormone/choriogonadotropin receptor)
- LINC01565 (long independently transcribed non-coding RNA 1565)
- LOC644450
- LSM14A (LSM14A mRNA processing body assembly factor)
- NOLC1 (nucleolar and coiled-body phosphoprotein 1)
- P4HA2 (prolyl 4-hydroxylase subunit alpha 2)
- PIGH (phosphatidylinositol glycan anchor biosynthesis class H)
- PPP1R7 (protein phosphatase 1 regulatory subunit 7)
- PPP2R5A (protein phosphatase 2 regulatory subunit B'alpha)
- RAP1GAP (RAP1 GTPase activating protein)
- RETREG2 (reticulophagy regulator family member 2)
- SGF29 (SAGA complex associated factor 29)
- SNRPD1 (small nuclear ribonucleoprotein D1 polypeptide)
- TMEM230 (transmembrane protein 230)
- TPI1 (triosephosphate isomerase 1)
- UBE2L6 (ubiquitin conjugating enzyme E2 L6)
- WDR83OS (WD repeat domain 83 opposite strand)
- ZNF443 (zinc finger protein 443)

Gene list: CPC014 HCC515 6H-d3943-10.0
